# CRCGN011_HEPG2_24H:H09

Organism: Homo sapiens
Source: Harmonizome dataset Carcinogenome Chemical Perturbation Carcinogenicity Signatures
Set type: small molecule perturbation
Association: gene-small molecule perturbation associations by differential expression of gene following small molecule perturbation
Measurement: gene expression by L1000 assay

doxylamine 10.0 um perturbation at 24 h in HEPG2 (Carcinogenome)

Increased expression (36):
GPER1, NMU, CSK, LCN2, PPARG, ABCC5, RPL39L, CLPX, MEST, TESK1, PRKCH, ETS1, PTK2, LSR, LOC122526780, RRS1, PLA2G4A, PIGB, ETAA1, VPS28, POLR1B, RAB21, SLC27A3, ZNF7, CEBPZ,
SMIM40, CBR3, CHPF, ARNT2, CEP57, NVL, PIK3CA, RASGRP1, H2BC21, DTWD1, DDX42

Decreased expression (37):
- UGDH (UDP-glucose 6-dehydrogenase)
- HEATR1 (HEAT repeat containing 1)
- PCCB (propionyl-CoA carboxylase subunit beta)
- CD320 (CD320 molecule)
- LDHD (lactate dehydrogenase D)
- PCNA (proliferating cell nuclear antigen)
- MRPS2 (mitochondrial ribosomal protein S2)
- HSD17B11 (hydroxysteroid 17-beta dehydrogenase 11)
- IARS2 (isoleucyl-tRNA synthetase 2, mitochondrial)
- ST6GALNAC2 (ST6 N-acetylgalactosaminide alpha-2,6-sialyltransferase 2)
- MAP7 (microtubule associated protein 7)
- SLC35F2 (solute carrier family 35 member F2)
- YTHDF1 (YTH N6-methyladenosine RNA binding protein F1)
- GNAS (GNAS complex locus)
- GLOD4 (glyoxalase domain containing 4)
- GNA11 (G protein subunit alpha 11)
- SNX11 (sorting nexin 11)
- EDC4 (enhancer of mRNA decapping 4)
- PLEKHJ1 (pleckstrin homology domain containing J1)
- LZTFL1 (leucine zipper transcription factor like 1)
- DDX3Y (DEAD-box helicase 3 Y-linked)
- PHB1 (prohibitin 1)
- SIGLEC5 (sialic acid binding Ig like lectin 5)
- HLA-DMA (major histocompatibility complex, class II, DM alpha)
- S1PR2 (sphingosine-1-phosphate receptor 2)
- TFCP2L1 (transcription factor CP2 like 1)
- CCL21 (C-C motif chemokine ligand 21)
- GET1 (guided entry of tail-anchored proteins factor 1)
- GGT5 (gamma-glutamyltransferase 5)
- LSM5 (LSM5 homolog, U6 small nuclear RNA and mRNA degradation associated)
- GCSH (glycine cleavage system protein H)
- ANKRD40 (ankyrin repeat domain 40)
- FSCN3 (fascin actin-bundling protein 3)
- TSPO (translocator protein)
- CALCOCO2 (calcium binding and coiled-coil domain 2)
- BDH1 (3-hydroxybutyrate dehydrogenase 1)
- NR1I2 (nuclear receptor subfamily 1 group I member 2)
